Silenced gene: HMGN4
Species: Homo sapiens
Database: CM4AI KOLF21J CRISPRi Gene Perturbation Atlas, Harmonizome

Up-regulated genes (259):
OR2AG1 H2AC1 WEE2 CALCA SIGLEC7 KPNA6 OPRK1 LY96 C2CD4D PIK3IP1 LOC124903233 OR6J1 VMO1 SLC8B1 SPMIP7 CCDC197 TULP2 CFAP70 ODAD1 AKAP3 HEPHL1 PNLDC1 ACSBG2 CYP2E1 CIMIP2B
FRMPD1 MPP4 FAM177B CATIP HORMAD2 GPBAR1 TRIM60 EGR2 ANGPTL5 CABP4 PRSS36 ZNF391 SCEL DLGAP3 POLQ RBP2 ASIC4 FAM153A SLC28A1 PNMA5 ERAP2 C1QTNF9 ZNF251 TEX53 DMP1
CBY2 ACTG1 SIX3 SCGN TSEN34 SLC44A4 IHO1 NT5E ZDHHC9 TBX2 FCHSD1 BRAT1 AFM BGN KLB GNG8 FBXO43 ZNF438 ADH1A CLUL1 CARD16 SRD5A2 SFT2D2 PPBP PTGER4
PLA2G2A C20orf204 SAT2 PDCD1LG2 FPR3 NOTCH2NLB MAN2B1 FOXE3 ADRB3 INSL6 CEP120 EMP1 EIF4G2 CCDC42 ESM1 LRRC46 CFAP47 DRD2 MAGED4 SCUBE2 OXER1 ACRBP PDE7B BMP3 OR56A3
ZAR1 PLAAT4 C13orf46 JRK ZNF597 TTC9B UNC93A FAM216B PFKFB1 LRP8 SLC25A34 DNER KRT72 CHRNA1 SLC38A5 ZIM2 ACTA1 SPNS3 RPUSD4 GFPT2 POU5F2 ZNF534 IRX5 C6orf163 FZD6
SP100 PLEK2 EPHA5 HMX1 SST PRR35 CXCR5 REP15 MYOZ2 ACKR3 PTCRA RNF213 CACNA2D3 RTL9 VAX2 C19orf84 VWA7 ASB2 LMO1 GALNTL5 CACNG1 ZNF682 ABCG8 TPPP DGAT2L6
BLNK YY2 PLIN4 NKX2-5 PTHLH SAA1 TFF3 SLC11A1 AMIGO3 NOD2 TMEM236 SIM1 GAB3 KLK9 HMG20A TEKT2 KCNQ5 VN1R1 DST ANGPTL7 NACA2 DHRS9 DQX1 RTL5 LAG3
ERCC6L2 DRD5 MUC20 NWD2 ERMN SLC22A11 KISS1 IRF4 EXOC3L1 SLC26A1 DCUN1D4 STMND1 BTG4 SLC6A3 NUDT18 RBM46 FXYD3 SLC17A8 PROKR2 ID3 NCKAP5 LDHC PTCHD1 UPK3A ACE2
FRMPD2 IL1RAP BRCA1 CXCL2 DUXB FAM181B PIR SLC22A6 CPA2 IGSF9 OR6F1 COX6A2 IFT20 CDKN2A ZFR ZNF112 SOWAHB OSR2 ATAD3A SGO2 DOK7 CDH22 ICAM4 GPR25 SNUPN
CPNE1 B4GALNT2 KCNK2 CTXN2 TMPRSS3 ERVV-1 DLEC1 DDX53 GC ZFP92 CARNS1 ASIC3 BPIFB4 KY ZNF365 CAMTA2 RBM14 PCDHGB1 CIDEA SLC16A6 ADAM33 NIM1K CD80 EPN3 ANXA13
APOH NRGN UPK1A CTF1 PLAAT2 PCDHB11 LCN15 RASSF9 SQOR
